Organism: Homo sapiens
Source: Harmonizome dataset Tahoe Therapeutics Tahoe 100M Perturbation Atlas
Set type: drug perturbation
Association: gene-drug perturbation associations by differential expression of gene following drug perturbation
Measurement: gene expression by RNA-seq

Increased expression (100):
DNAJC15, CHST11, MACC1, ITGA6, SLC12A2, RNF213, EPHB2, EPSTI1, STK24, SPTBN1, MX1, SNTB1, PARP14, MSI2, PPP1R15A, RABGAP1L, HDAC4, ZNRF3, NAMPT, ARHGAP26, ATP11A, SFPQ, SIPA1L1, HNRNPA2B1, OCLN,
DIAPH3, MYH9, B4GALT5, DMBT1, RIGI, RUNX1, CDHR2, SPATA13, DSCAM, TRIM2, SREBF2, EREG, ETNK1, TMTC2, CENPF, TOP2A, ABCA1, SEPTIN9, BRCA2, CTBP2, MX2, PTPRJ, SAMHD1, MICAL2, LNPEP,
FZR1, TRAF5, ASPM, CANX, CFB, SMC4, GMDS, ACTN4, RAPGEF5, GSK3B, VMP1, HNRNPD, MAP4K4, ARHGAP11A, OSBPL10, PDE4D, HNRNPH1, TBL1XR1, HNRNPA1, CHD6, STARD4, GSDMB, ARL5B, ST14, IFIT2,
HMGB2, PCCA, NFKBIZ, DDX60L, FUT8, ACSL3, ITGB8, SMARCA2, RPL3, ETV6, ARHGEF10L, WARS1, STIL, PRSS22, RFC3, LYZ, HP1BP3, LDLRAD4, VPS37B, HYOU1, PHF11, PLEC, HNRNPU, AARS1, YAP1

Decreased expression (100):
- GAPDH (glyceraldehyde-3-phosphate dehydrogenase)
- TPT1 (tumor protein, translationally-controlled 1)
- B2M (beta-2-microglobulin)
- HLA-B (major histocompatibility complex, class I, B)
- N4BP2L2 (NEDD4 binding protein 2 like 2)
- ZMYND8 (zinc finger MYND-type containing 8)
- TXNIP (thioredoxin interacting protein)
- FTL (ferritin light chain)
- C6orf132 (chromosome 6 open reading frame 132)
- ERO1A (endoplasmic reticulum oxidoreductase 1 alpha)
- EGR1 (early growth response 1)
- PTMA (prothymosin alpha)
- MT2A (metallothionein 2A)
- TMSB10 (thymosin beta 10)
- PABPC1 (poly(A) binding protein cytoplasmic 1)
- NCKAP5 (NCK associated protein 5)
- GOLGB1 (golgin B1)
- NDRG1 (N-myc downstream regulated 1)
- RPL35A (ribosomal protein L35a)
- ANXA2 (annexin A2)
- ZKSCAN1 (zinc finger with KRAB and SCAN domains 1)
- FTH1 (ferritin heavy chain 1)
- P4HB (prolyl 4-hydroxylase subunit beta)
- CYP3A5 (cytochrome P450 family 3 subfamily A member 5)
- LCN2 (lipocalin 2)
- IFI6 (interferon alpha inducible protein 6)
- GCC2 (GRIP and coiled-coil domain containing 2)
- AHI1 (Abelson helper integration site 1)
- HSP90B1 (heat shock protein 90 beta family member 1)
- MUC20 (mucin 20, cell surface associated)
- RAB7A (RAB7A, member RAS oncogene family)
- RPLP1 (ribosomal protein lateral stalk subunit P1)
- RPS6 (ribosomal protein S6)
- RPL23 (ribosomal protein L23)
- CSTB (cystatin B)
- PHF3 (PHD finger protein 3)
- RPL34 (ribosomal protein L34)
- PGK1 (phosphoglycerate kinase 1)
- LRCH1 (leucine rich repeats and calponin homology domain containing 1)
- ARID4B (AT-rich interaction domain 4B)
- LOC112694756 (uncharaterized LOC112694756)
- GFPT1 (glutamine--fructose-6-phosphate transaminase 1)
- H1-0 (H1.0 linker histone)
- IFI27 (interferon alpha inducible protein 27)
- AKAP9 (A-kinase anchoring protein 9)
- SLC38A1 (solute carrier family 38 member 1)
- UBR2 (ubiquitin protein ligase E3 component n-recognin 2)
- HSPA5 (heat shock protein family A (Hsp70) member 5)
- P4HA1 (prolyl 4-hydroxylase subunit alpha 1)
- NFAT5 (nuclear factor of activated T cells 5)
- RPS8 (ribosomal protein S8)
- PKM (pyruvate kinase M1/2)
- WSB1 (WD repeat and SOCS box containing 1)
- PDIA3 (protein disulfide isomerase family A member 3)
- TTC3 (tetratricopeptide repeat domain 3)
- HLA-C (major histocompatibility complex, class I, C)
- EIF1 (eukaryotic translation initiation factor 1)
- FNDC3B (fibronectin type III domain containing 3B)
- GCLC (glutamate-cysteine ligase catalytic subunit)
- WDR45B (WD repeat domain 45B)
- RPL31 (ribosomal protein L31)
- ANKHD1 (ankyrin repeat and KH domain containing 1)
- XAF1 (XIAP associated factor 1)
- DSTN (destrin, actin depolymerizing factor)
- RAB1A (RAB1A, member RAS oncogene family)
- CALR (calreticulin)
- BPTF (bromodomain PHD finger transcription factor)
- NT5C3A (5'-nucleotidase, cytosolic IIIA)
- ZSWIM6 (zinc finger SWIM-type containing 6)
- RHOBTB3 (Rho related BTB domain containing 3)
- RBM39 (RNA binding motif protein 39)
- TMPRSS4 (transmembrane serine protease 4)
- ARF1 (ARF GTPase 1)
- PTBP3 (polypyrimidine tract binding protein 3)
- MBNL2 (muscleblind like splicing regulator 2)
- PRKCA (protein kinase C alpha)
- ENO1 (enolase 1)
- RPL37A (ribosomal protein L37a)
- ACTG1 (actin gamma 1)
- RPLP2 (ribosomal protein lateral stalk subunit P2)
- ERC2 (ELKS/RAB6-interacting/CAST family member 2)
- GOLGA4 (golgin A4)
- KRT19 (keratin 19)
- FNDC3A (fibronectin type III domain containing 3A)
- RPL19 (ribosomal protein L19)
- RPS27 (ribosomal protein S27)
- ASH1L (ASH1 like histone lysine methyltransferase)
- CBFA2T2 (CBFA2/RUNX1 partner transcriptional co-repressor 2)
- POLR2A (RNA polymerase II subunit A)
- STAU1 (staufen double-stranded RNA binding protein 1)
- BTBD9 (BTB domain containing 9)
- NF1 (neurofibromin 1)
- BLZF1 (basic leucine zipper nuclear factor 1)
- CPEB4 (cytoplasmic polyadenylation element binding protein 4)
- ZCCHC7 (zinc finger CCHC-type containing 7)
- ENO2 (enolase 2)
- RPS19 (ribosomal protein S19)
- SPDYA (speedy/RINGO cell cycle regulator family member A)
- NUFIP2 (nuclear FMR1 interacting protein 2)
- PRRC2C (proline rich coiled-coil 2C)

Gene list: Meloxicam_COLO 205
Meloxicam perturbation in COLO 205 cell line (Tahoe Therapeutics)
